Organism: Mus musculus
Source: Enrichr library HDSigDB Mouse 2021
Set type: gene signatures collected for Huntington's disease research
Resource: https://www.hdinhd.org/

Genes (261):
Abcb6, Abcf2, Acat1, Ackr3, Acot1, Acsm3, Acta1, Adamts1, Adamts10, Aen, Ahcyl2, Ahsp, Alg10, Ankrd17, Ankrd7, Ap1s2, Arfgef3, Arhgef6, Atp10b, Atp12a, Atp8b3, Baiap2l1, Bax, Bbs2, Bbs9,
Bin1, Bpnt2, Btg2, C2cd4a, C2cd4b, C3, Calr, Ccnd1, Cda, Cdkn1a, Cep112, Chmp3, Chrna7, Cltrn, Cntnap3, Commd5, Cpt1c, Crebrf, Ctps2, Dbt, Dbx2, Ddb2, Ddx43, Deptor, Diaph2,
Dmac2, Dock10, Dpysl4, Dync2i2, Echdc3, Eda2r, Eef2kmt, Eif1ax, Elavl4, Elk4, Emilin1, Emp1, Entr1, Epha2, Erbb3, Faah, Fam107a, Fam72a, Fbxo10, Fbxo9, Fdxr, Fkbp11, Flrt2, Foxj1, Fry,
Ftsj3, Gale, Golga2, Gpc4, Gpr108, Gps2, Grid2, Grpr, Grtp1, Gstm2, Gstm7, H2ac19, H3c13, Heca, Hsh2d, Hspa1a, Hspa1b, Htr7, Ifih1, Ifit1bl1, Ifitm1, Ifitm2, Ift122, Inpp5d, Iqcb1,
Jak1, Jpx, Kdm5c, Kdm5d, Kdm8, Kif3a, Klf8, Klhl15, Klhl24, Klhl4, Klk5, Knop1, Lcmt2, Lgi4, Lif, Lima1, Limch1, Lmod1, Lpin1, Lrig2, Lrp11, Lrrc4, Ltf, Lypla2, Map2k1,
Mars2, Matn2, Meiob, Muc19, Mxra8, Nanog, Naprt, Ndufaf8, Nhlh2, Nhs, Nr1i2, Nsun4, Ooep, Otof, Otogl, Ovca2, Pacsin3, Parp12, Pccb, Pcdh11x, Pcdha6, Pcdha7, Pcdha8, Pck2, Pdp2,
Pex6, Phka1, Phlda3, Phyhip, Pi15, Pik3ip1, Pik3r1, Pim1, Pir, Pitrm1, Piwil2, Plcb1, Plekho1, Plk2, Plp1, Polr2j, Pop5, Pou6f2, Ppm1d, Ppm1k, Ppp1r16b, Ppp1r17, Prkaa2, Prkcq, Prkx,
Ptchd4, Ptpn21, Ptprn, Pudp, Rbbp4, Rbbp7, Rbms2, Rcn3, Rdm1, Renbp, Reps2, Rer1, Rftn2, Rnf187, Rnf43, Rph3al, Rps27l, Rps4x, Rsrc1, Samd15, Scarf1, Sdc1, Sec24b, Serpinb7, Slc12a8,
Slc24a3, Slc4a10, Slc4a8, Slc5a6, Slc61a1, Slc9a7, Slc9a8, Smim24, Smn1, Spata18, Spesp1, Sptlc2, Sptlc3, Sry, Ssbp4, Stk3, Stk39, Sult1a1, Susd5, Susd6, Syap1, Syt15, Taf4b, Tbl1x, Tdrd7,
Tec, Tgfb1, Tgfbi, Thnsl2, Thoc3, Tlcd1, Tmem132c, Tmem132d, Tmsb4x, Tnfrsf10b, Toe1, Trim17, Trim61, Trim69, Tsix, Tspan11, Tubb4b, Txlng, Uba1, Uvrag, Vldlr, Vwce, Wdr4, Wdr72, Wwtr1,
Xdh, Xist, Xrra1, Zc3h6, Zdhhc11, Zfhx4, Zfp30, Zfx, Zmat3, Zp3, Zrsr2-ps1

Gene set: Genes Changed In HD109Q Vs Normal GSE124664
Study: GSE124664
